Silenced gene: TBC1D3K
Species: Homo sapiens
Database: CM4AI KOLF21J CRISPRi Gene Perturbation Atlas, Harmonizome

Up-regulated genes (240):
ABCB11, ABCC11, ABCD2, ACACB, ACOT1, ACVRL1, AIFM2, ALDOB, ALOX15B, AMDHD1, AMIGO1, AMN, ANKRD30B, APOA5, ARHGAP27, ARK2C, ARSF, ASB15, ASB4, ASCL5, ATOH8, AWAT1, BTNL2, C10orf71, C12orf42,
C22orf42, C3AR1, C6orf118, CACNA2D2, CACNG1, CCDC102B, CCDC74B, CCN5, CD19, CDHR5, CEBPA, CELSR1, CEP44, CER1, CFAP276, CHCHD3, CIMAP1B, CLEC3A, CMPK2, CNTF, CPA2, CRYGD, CSMD3, CTH, CTXND1,
CXCL13, CXCL2, CYP26B1, CYP2E1, CYP3A43, DEK, DNAAF6, EBF2, ECM1, EME2, ENTHD1, EPHA6, ERVW-1, FABP1, FBXL20, FCAR, FGR, FKBP1B, FLNB, FPR1, GARIN4, GBA3, GFM1, GIT1, GLRA3,
GMFG, GMNC, GOLGA6C, GOLGA6L4, GPAT3, GPBAR1, GPR37L1, GPR61, GPRC5D, GRIN1, GZMM, H2BC3, H3-5, H3C4, HABP2, HAPLN2, HBZ, HSPB7, HVCN1, IFITM10, IL17F, IL19, IL1B, IL2RB, IQCK,
IRF5, IZUMO1, KCNJ1, KIF1B, KLB, KLF8, KMT2D, LAMA2, LAMA4, LCT, LGI3, LHX6, LIPN, LOC124909439, LRIT3, LRRC25, LRRC43, LRRC66, LST1, LY6S, MCIDAS, MEF2D, MICU2, MOBP, MPO,
MR1, MROH2B, MYF5, MYH1, MYMX, MYO7B, NAPSA, NDP, NOXA1, NPAP1, NPIPA8, NRK, NTRK2, NUPR1, NUTM2B, OR10A4, OR2A12, OR2AG1, OR51M1, OR52E8, OR52P1, OR9G1, OSTN, P2RY11, PADI1,
PAPPA2, PAQR3, PHACTR3, PHF24, PLVAP, PNLIPRP3, POLG, POTEI, PPP1R14D, PRB3, PRDM9, PRICKLE4, PRR18, PSG9, PSPC1, PTP4A1, RAB4A, RASA3, RASSF6, RAX, RFNG, RGMA, RGPD3, RILP, RIMBP3C,
RNF141, RNF214, ROM1, SCGB1A1, SCRT1, SDC4, SDCBP2, SEMA3F, SERINC4, SFR1, SGK3, SHCBP1L, SIM2, SLC28A2, SLC5A7, SLC9C2, SLX1B, SMAD9, SMIM31, SMIM45, SNAI2, SPATA31G1, SPATA31H1, SPINT4, SRGAP1,
STAP1, SUPT20HL1, TACR2, TAGLN3, TBC1D3I, TBX15, TCEA3, TCERG1L, TEX13C, TEX35, TFEC, TIAM1, TMPRSS11F, TMPRSS6, TNFRSF19, TOMM20L, TP63, TPPP2, TPSB2, TPTE2, TREX2, TRIM71, TRMT6, TTC36, UCP3,
UMPS, USP27X, VMP1, VN1R2, WDR77, WDR87, WFDC9, XCL2, XPNPEP2, ZAR1, ZBTB38, ZEB2, ZNF705A, ZNF746, ZXDA
